# CPC013 MCF7 24H-BRD-K80981391-10.0

Organism: Homo sapiens
Source: Enrichr library LINCS L1000 Chem Pert
Set type: genes differentially expressed after treatment with a drug or compound
Resource: https://clue.io/

Up-regulated or higher (21):
DNAJC4, GAA, GOLGA1, BGN, CYP2W1, ASRGL1, ATXN7L1, GRID2, ARFRP1, HRC, ADH5, STK10, CDHR1, BTF3, ALDH3A1, NPR2, C2CD5, ERLIN1, TLE6, SQOR, BMP15

Down-regulated or lower (19):
ITGA4, DTNA, PGGT1B, PDE4DIP, COMMD8, TG, DSN1, QPCTL, LHCGR, BMAL1, RBKS, ATP6V0A1, KCND3, CCHCR1, INO80B, OAZ2, HAVCR1, OSBPL7, COPS7B
